Organism: Homo sapiens
Source: Enrichr library RNAseq Automatic GEO Signatures Human
Set type: genes differentially expressed between conditions of a GEO RNA-seq study

Up-regulated or higher (250):
PDLIM7, IFI44L, CD70, SERPINA9, RGS16, NES, TPM2, CLEC18A, TSPAN2, TCF4, PPP1R14B, KRTAP2-3, RP11-631M6.2, KRT19, TGFB1I1, RPL3P4, LTO1, ROBO4, BMP1, SPRR2G, KRT34, DPYSL3, COL5A1, MMP2, EPHB2,
ALPK2, LTB, PLPP4, CXCL8, MLXIP, ADAM12, ZACN, IGFL3, TP53I3, SLC17A9, MRC2, CXCL1, PCSK7, IL11, MGLL, RAB3B, TREH, TAX1BP3, SNAI1, TNFRSF12A, GAL, ADAMTS6, EIF3CL, PDLIM4, GPSM3,
CCL5, FSTL3, EDN1, KCNK6, SOX17, CTXN1, UBD, NFKB2, PHLDA2, MYL7, COL4A2, PSG2, PPP1R14C, ODAPH, SLC38A5, FABP5, RFLNA, IVL, FDCSP, KCTD11, PLAUR, UCN2, KRT7, RP11-309L24.6, SLC2A6,
AKR1B1, RPS14P4, TYMP, S100A10, AL513523.2, LIMD2, PDGFB, ROS1, GLIPR1, CCBE1, TMSB4X, OR2I1, AL589743.1, KCNMA1, MARCHF4, WNT5B, NXPH4, KANK4, PDZK1IP1, CDA, ICOSLG, RP11-710M11.1, CLEC18C, MSC, RP11-814E24.1,
PTMS, NKAIN4, COXFA4L3, SEMA7A, CCL2, HIC1, TRAC, P4HA3, CCDC80, SRPX2, PKP1, DGKI, PLEK2, POLR1G, MFAP2, MMP9, COL7A1, COL1A2, MUC12, AL513523.1, TNC, AL354828.2, AMIGO2, TGM2, SOX4,
FRMD6, KRT33B, ITGA11, IL7R, RP11-452N17.1, TMEM233, EMP3, COL5A3, RPSAP52, RP11-673C5.1, CLEC18B, KIFC3, TGFBI, RP11-7F17.1, TNNT1, PFN1, ANGPTL4, CREB3L1, SERPINE1, LPAR4, FXYD5, BIRC3, SINHCAFP3, LMO4, NPPB,
TNFAIP2, HSPB1, DHRS2, RCN3, CALB2, RP11-331G2.6, CLEC2B, FN1, SGCD, ZPR1, FBLIM1, LAMC2, HBEGF, FAP, IER3, KRT14, SMTN, KIAA1549L, CD274, FMNL3, TNFAIP3, KRT85, NEXN, EBI3, ITGA5,
PLAU, LTBP2, PCED1B, TUBB3, FHL3, COL1A1, IGHVII-30-43, NGF, LIF, LGALS1, RRAS, DRAXIN, S100A2, CARD11, SPHK1, INAVA, MT2A, IFI6, ISG15, INHBA, COL27A1, ALOX5AP, FHL2, APCDD1L, ADAMTS10,
CSF2, CD82, SDC1, FILIP1L, FGF1, BGN, POU2F2, FST, CCL7, LMCD1, HS3ST3A1, LAMB3, NRG1, DUXAP9, NTM, TAGLN, FOXS1, PMEPA1, TNFRSF6B, IL32, MTND1P23, ADGRL4, TCIM, SOX11, RELB,
SLC22A3, CLDN22, KCNK3, MDFI, ENC1, SPOCD1, IGFBP5, VDR, NEGR1, KRT81, ICAM1, TMSB10, ADGRB1, SNCG, TNFAIP6, SH2D2A, CTB-63M22.1, LDLRAD2, C5orf46, IGFBP3, MARCKSL1, SERPINE2, CXCR5, S100A11, AC008074.1

Down-regulated or lower (250):
ABCA2, ABCC11, ABCC5, ABHD2, AC005943.2, AC007325.2, AC011330.5, AC090094.1, AC096949.1, ACSS1, ADAD2, ADHFE1, AFF1, AHCYL2, AKAP6, AL109923.1, AL513122.2, ALDH1A3, ALDH3A2, APC, ARHGEF3, ARHGEF37, ARRDC3, ASB13, ATP10B,
ATP1A3, ATP1B1, ATP1B2, ATP2B2, ATP8A1, BCO1, BEST1, BIVM-ERCC5, BLTP1, BMP4, BMP7, BZW1P2, C4A, CA2, CCL18, CDH19, CDO1, CH17-296N19.1, CH17-64J14.4, CHI3L1, CHRNA3, CLDN19, CLIC6, CNGB3, COMMD3-BMI1,
CP, CRISPLD1, CRY2, CRYBG1, CSF1R, CTSD, CTSV, CXCL14, CYP27A1, DPYS, DUSP6, ECRG4, EEF1A1P5, EFEMP1, ELN, ENPP2, EPAS1, ERBB4, ERMN, FAM13A, FAM78B, FLVCR2, FNDC5, FOS, FRZB,
FYB2, FZD1, FZD8, GABRE, GALNT4, GAP43, GEM, GJB1, GLUL, GPNMB, GPX3, GRAMD1B, GSX2, HGD, HHATL, HPD, HSD17B2, HSPB8, IL33, INPP5K, IQSEC3, ITGA6, ITGA9, ITGB1P1, ITGB4,
ITGB8, ITPKB, ITPR1, ITPRID2, KIF13B, KIF26A, KL, KLF15, LAMA3, LARGE2, LINC03040, LRAT, LRATD1, LRRTM2, MAOB, MBP, MEGF9, MET, MFAP3L, MFRP, MITF, MT1G, MTSS2, MYO7A, MYRIP,
NCAM2, NCKAP5, NDRG1, NDUFC2-KCTD14, NELL2, NOG, NPR3, NR2E1, NUS1P1, NWD1, NYX, OCA2, OGDHL, OPCML, OR51E2, OTX2, PARM1, PC, PCARE, PCDH18, PCDH7, PCDHGA3, PCMTD2, PCP4, PDE4B,
PDGFD, PER3, PFKFB2, PGAM2, PHC1P1, PIP5K1B, PITPNM2, PLA1A, PLCE1, PLD5, PLEKHB1, PLEKHH1, PLIN2, PLS1, PMEL, PPARGC1A, PPL, PRNP, PRODH, PRSS33, PTK2B, PTPN13, PTPRG, PTPRZ1, RAPGEF5,
RDH10, RDH5, RGR, RGS9BP, RLBP1, RP11-1415C14.3, RP11-162P23.2, RP11-577H5.5, RP5-1022E24.6, RPE65, RRAGD, SASH1, SELENOP, SERINC4, SERPINE3, SERPINF1, SERPINF2, SESN3, SFRP1, SFRP5, SGK1, SLC16A14, SLC16A8, SLC1A7, SLC22A8,
SLC23A2, SLC2A12, SLC2A3P1, SLC30A8, SLC39A12, SLC40A1, SLC45A2, SLC4A5, SLC5A3, SLC6A13, SLC6A20, SLC7A2, SLC7A8, SLCO1C1, SMOC2, SOD3, SOSTDC1, SPTBN2, ST3GAL5, ST6GALNAC2, STK24, STRIP2, SYNE2, TCN1, TENT5C,
TEX2, TFCP2L1, TLCD4, TMEM164, TMEM37, TMEM72, TMEM98, TOB1, TPD52L1, TPP1, TPRN, TRPM1, TRPM3, TSPAN10, TTLL4, TTR, TVP23C-CDRT4, TYR, TYRP1, UTRN, VAT1L, WFDC1, WFIKKN2, XXBAC-B444P24.10, ZNF92

Gene list: Pigment Cell-Based Epiretinal Membrane GSE128143 1
Study: GSE128143
